CRCGN008_HEPG2_24H:H16
Homo sapiens, Harmonizome dataset Carcinogenome Chemical Perturbation Carcinogenicity Signatures

(2s)-2-amino-4-(ethylsulfanyl)butanoic acid 2.68 um perturbation at 24 h in HEPG2 (Carcinogenome)

Set type: small molecule perturbation
Association: gene-small molecule perturbation associations by differential expression of gene following small molecule perturbation
Measurement: gene expression by L1000 assay

Increased expression (21):
- STK10 (serine/threonine kinase 10)
- ABCC5 (ATP binding cassette subfamily C member 5)
- GNAI1 (G protein subunit alpha i1)
- CDPF1 (cysteine rich DPF motif domain containing 1)
- GPER1 (G protein-coupled estrogen receptor 1)
- ABHD6 (abhydrolase domain containing 6, acylglycerol lipase)
- IKBKE (inhibitor of nuclear factor kappa B kinase subunit epsilon)
- BPHL (biphenyl hydrolase like)
- CYCS (cytochrome c, somatic)
- YTHDF1 (YTH N6-methyladenosine RNA binding protein F1)
- HEBP1 (heme binding protein 1)
- RALGDS (ral guanine nucleotide dissociation stimulator)
- RNF11 (ring finger protein 11)
- DNAJC15 (DnaJ heat shock protein family (Hsp40) member C15)
- BZW2 (basic leucine zipper and W2 domains 2)
- GATA2 (GATA binding protein 2)
- METRN (meteorin, glial cell differentiation regulator)
- RBM34 (RNA binding motif protein 34)
- MCM3 (minichromosome maintenance complex component 3)
- DDX39A (DExD-box helicase 39A)
- RAI14 (retinoic acid induced 14)

Decreased expression (31):
- CASP7 (caspase 7)
- PKIG (cAMP-dependent protein kinase inhibitor gamma)
- PLEKHJ1 (pleckstrin homology domain containing J1)
- TRIB3 (tribbles pseudokinase 3)
- ZMIZ1 (zinc finger MIZ-type containing 1)
- CHMP4B (charged multivesicular body protein 4B)
- UBE2C (ubiquitin conjugating enzyme E2 C)
- CCNB2 (cyclin B2)
- IARS2 (isoleucyl-tRNA synthetase 2, mitochondrial)
- MRPS16 (mitochondrial ribosomal protein S16)
- HAT1 (histone acetyltransferase 1)
- MAPK13 (mitogen-activated protein kinase 13)
- GNAS (GNAS complex locus)
- FGFR4 (fibroblast growth factor receptor 4)
- PRPF4 (pre-mRNA splicing tri-snRNP complex factor PRPF4)
- OXA1L (OXA1L mitochondrial inner membrane insertase)
- SUPV3L1 (Suv3 like RNA helicase)
- REEP5 (receptor accessory protein 5)
- SLC35F2 (solute carrier family 35 member F2)
- MICU1 (mitochondrial calcium uptake 1)
- INSIG1 (insulin induced gene 1)
- NRIP1 (nuclear receptor interacting protein 1)
- CEP112 (centrosomal protein 112)
- PAX9 (paired box 9)
- SLC25A16 (solute carrier family 25 member 16)
- DYNC1I2 (dynein cytoplasmic 1 intermediate chain 2)
- SIRT1 (sirtuin 1)
- HNMT (histamine N-methyltransferase)
- ANXA11 (annexin A11)
- LRPAP1 (LDL receptor related protein associated protein 1)
- DNAJC9 (DnaJ heat shock protein family (Hsp40) member C9)
